Expression In Frontal Lobe Of Mbnl KO Myotonic Dystrophy Mice GSE68890
Mus musculus, Enrichr library HDSigDB Mouse 2021

Study: GSE68890
Set type: gene signatures collected for Huntington's disease research
Resource: https://www.hdinhd.org/

Genes (523):
Speg, L1cam, Vdr, Ndrg3, Zc3h13, Bcan, Hspa1a, Nbdy, Tmco1, Cntn2, Tshz1, Cit, Rell1, Akt2, Ttyh3, Evc2, Acsbg1, Rabl6, Vcp, Arpc1b, Ndufb2, Minar2, Nme1, Syt11, Tenm1,
Pofut2, Gnl1, Urm1, Syndig1, Mettl23, Samhd1, Egflam, Parvb, Susd2, Acot7, Eno2, Mpped1, Arl5a, Erbin, Mat2a, Acsl6, Slc25a27, Agl, Anapc1, Fam78b, Arid4b, Ttpa, Anapc13, Micu1, Slc24a4,
Ace, Tet1, Smpdl3b, Pdxk, Pcdha11, Lonp1, Pgap2, Ythdc1, Rc3h2, Gss, Hmgcs2, Pacsin2, Fuz, Golga4, Ccser1, Lst1, Rpn2, Rab10, Vps35, Flot1, Mllt6, Ttll7, Map1a, Baz1b, Yod1,
Usp11, Cbr1, Mfge8, Prpf19, Atp7a, Actr3, Kank1, Pcdh8, Gpd2, Cep350, Marchf4, Auh, Smim19, Ccdc74a, Dgkd, Tob2, Cnst, Pcmtd1, Haus2, Rbpj, Cry2, Uqcrq, Ppdpf, Usp47, Inka2,
Bin1, Adgrb2, Lsm12, Slc60a1, Eml5, Haus1, Igsf6, Clip1, Mprip, Nrp1, Oxr1, Mmp17, Traip, Dusp11, Lsm11, Ephb1, Alcam, Parva, Ifi27l2b, Ldha, Vat1, Pqbp1, Vps72, Slc35e1, Arsg,
Mrpl48, Krt12, Abca2, Crnkl1, Klf3, Tyw5, Bola2, Farsb, Slc38a12, Foxn3, Elavl3, Sstr3, Eif3a, Tnk2, Kri1, Rmnd1, Lrtm2, Col11a1, Kif21b, Swi5, Foxp1, Nipal2, Gpr150, Grm4, Glrx,
Smyd3, Sorl1, Pcdhgb4, C2, Snn, Nek7, Rbbp7, Ralgds, Pgrmc2, Mylk, Denr, Nckipsd, Phgdh, Coasy, Dpp8, Tubgcp4, Epas1, Pip5k1c, Tmem219, Ctr9, Plpp6, Pias4, Hdhd3, Sulf1, Rpl11,
Bmp7, Commd4, Asrgl1, Trib1, Alox12b, Nat8l, Xkr8, Rhno1, Zdhhc9, Cyth2, Dpp6, Sirt2, Flad1, Fgf13, Crtac1, Exoc3, Metrn, Rnpc3, Fam199x, Psat1, Spi1, Vwa5b1, Tmem161a, Pcsk6, Rorb,
Nnat, Septin11, Irf2bpl, Ccdc92, Nemf, Zcchc17, Ahcyl1, Fkrp, Ilk, Sccpdh, Kcnab2, Slc2a3, Tnik, Slc25a12, Senp6, Plcxd2, Ccdc28b, Rnf7, Copa, Ankrd11, Zmym1, Immp2l, Sgtb, Septin6, Zeb1,
Col5a1, Anapc11, Lrif1, Fkbp2, Dgcr6, Shisa9, Celsr3, Phlda3, Rcc2, Hsp90ab1, Dnpep, Top1, Ssc5d, Dnajc1, Smarca5, Pde10a, Ipmk, Ap1s2, Akap5, Rtl8a, Pla2g4e, Stk16, Rgs8, C1qb, Spic,
Higd2a, Satb2, Krcc1, Spred2, Got2, Morn2, Inpp5f, Cd151, Oaz2, Snx12, Nefh, Prrt2, Hmgn1, Pcnp, Fbxo2, Pkp4, Slc4a2, Ist1, Nol7, Trim9, Ociad1, Slc12a9, Creb3l2, Ndufa3, Kdm4b,
Tmem175, Eif1, Sharpin, Csmd2, St18, Hsd17b10, Dhdh, Crybg2, Il6st, Cyrib, Tomm40, Exoc6b, Pdcd4, Pex12, Anapc16, Tcp1, Slc2a4, Prkar1b, Epn2, Vapb, Ntn5, Nudt16, Rps9, Mapk8, Hsd3b9,
Zc3h7b, Ipcef1, Gabarap, Klhl22, Ajap1, Phyhipl, Tecr, Wasf3, Matn2, Rpap3, Fam32a, Ccdc106, Atic, Wnk1, Dynll1, Cep95, Chd7, Dgkz, Ccndbp1, Isca1, Por, Rtf1, Ptprk, Farsa, Hsd11b1,
Scaf4, Paqr9, Scrn1, Pacsin3, Eid2, Arid4a, Zc3h14, Rock1, H2ac19, Rpl28, Cnn3, Cyb5r1, Dusp6, Dbnl, Asic1, Insl3, Synj1, Chtf8, Naa15, Zbtb20, Gprc5b, Arhgap23, Prag1, Znrf2, Eif5b,
Dqx1, Akt3, Pigb, Eif3c, Arl13b, Nudt3, Tafa2, Mypop, Pamr1, Dnaaf1, Cog4, Erich3, Ccdc127, Mrpl52, Ap2m1, Armcx2, Spire1, Afdn, Chd6, Plvap, Cox7a2, Nmt1, Gpr161, Mlxipl, Taldo1,
Fndc5, Tmbim1, Dgkb, Orai3, Skp1, Gatad2b, Pdgfa, Hmgb1, Rnf13, Pfdn4, Rab18, Ppp1ca, Eif3k, Fbrs, Ywhah, Rps13, Prkcq, Aig1, Ubash3b, Dut, Fos, Bicdl1, Pdrg1, Cebpd, Hspd1,
Alg3, Rad52, Dpm2, Calb2, Ccdc137, Sh3gl2, Tbc1d9b, Cacna1b, Dync2i1, Map4, Lfng, Ankrd6, Slc35a2, Ergic3, Pald1, Ppp2r2a, Usp8, Fbxo36, Plxdc2, Cbx6, Ccdc60, Npm3, Tceal3, Golga2, Itpr2,
Lrrc27, S100a4, Rnd2, Rbm28, Nol9, Mapk4, Atp8a2, Faap20, Idua, Rhag, Wnt10a, S100a10, Vgf, Tmem50b, Ahsa1, Tnks2, Snrk, Naa38, Kif21a, Slc25a3, Mgrn1, Slc35c1, Dpp9, Slco1c1, Fem1c,
Rnase1, Sacm1l, Rpl35a, Disc1, Sash1, Slc48a1, B3galt6, Enpp4, Cisd1, Gpr37l1, Tpt1, Akap9, Lrrk2, Coro2a, Npy, Ptdss2, Dnm1l, B4galt4, Golgb1, Ptgs1, Cdh11, Luc7l2, Btbd8, Phf14, Pvalb,
Slc25a39, Dkk3, Dbi, Lgals8, Ndufs7, Gusb, Btg2, Stat1, Gmcl1, Lypd1, Rab3c, Utp25, Etnppl, Igsf3, Crip2, Ntn3, Dpysl4, Bptf, Mrpl54, Cenpx, Arhgap15, Plod1, Gripap1, Irak1, Ralyl,
Tsga10, Wdfy1, Txndc9, Synj2bp, Dnajc9, Mboat7, Samd14, Trmt9b, Xbp1, Rpusd1, Mettl16, Plekhg1, Pms2, Timm8b, Mrpl37, Nfic, Coro1a, Anp32b, Diaph2, Etfb, Cox7a1, Plekha4, Sltm
